Organism: Homo sapiens
Source: Enrichr library LINCS L1000 Chem Pert
Set type: genes differentially expressed after treatment with a drug or compound
Resource: https://clue.io/

Up-regulated or higher (57):
ANKRD2, CYP2E1, MBNL1, CDV3, ZWINT, ARHGAP12, ENPEP, ATP5MJ, PPWD1, NTRK2, ITPK1, ASCL1, MACF1, CLTA, ULK2, CDC45, ITGB3, HUS1, APOE, ZNF787, NAXD, KAZN, ZNHIT3, AK2, NOTCH1,
ITGA10, APEH, ZNF783, COX7A2, ADRA1A, GNB5, CBLL1, COX7B, CCNA2, GAPDH, ALOX5AP, ERG28, DPF2, GUCY1B1, GPATCH3, HFE, IDUA, PRR14, AMZ2, ITGB5, ACO2, DNMT3L, PKP3, CACYBP, ZNF79,
ECD, ABI2, SNCA, CHRDL1, TG, CIZ1, GUCY1B2

Down-regulated or lower (55):
- CHD7 (chromodomain helicase DNA binding protein 7)
- WNT6 (Wnt family member 6)
- BCLAF1 (BCL2 associated transcription factor 1)
- ATF4 (activating transcription factor 4)
- DKK3 (dickkopf Wnt signaling pathway inhibitor 3)
- CACNA1I (calcium voltage-gated channel subunit alpha1 I)
- FKBP4 (FKBP prolyl isomerase 4)
- CCDC30 (coiled-coil domain containing 30)
- SHTN1 (shootin 1)
- BTN2A2 (butyrophilin subfamily 2 member A2)
- AASS (aminoadipate-semialdehyde synthase)
- EIF4E2 (eukaryotic translation initiation factor 4E family member 2)
- EZH2 (enhancer of zeste 2 polycomb repressive complex 2 subunit)
- HLA-DMA (major histocompatibility complex, class II, DM alpha)
- APOOL (apolipoprotein O like)
- ME2 (malic enzyme 2)
- CACNG5 (calcium voltage-gated channel auxiliary subunit gamma 5)
- SMNDC1 (survival motor neuron domain containing 1)
- PRCP (prolylcarboxypeptidase)
- JPT2 (Jupiter microtubule associated homolog 2)
- TCERG1 (transcription elongation regulator 1)
- HLTF (helicase like transcription factor)
- EVA1B (eva-1 homolog B)
- CEP85 (centrosomal protein 85)
- ENPP1 (ectonucleotide pyrophosphatase/phosphodiesterase 1)
- CPNE6 (copine 6)
- APMAP (adipocyte plasma membrane associated protein)
- CEP290 (centrosomal protein 290)
- HOMER2 (homer scaffold protein 2)
- HLA-DRA (major histocompatibility complex, class II, DR alpha)
- CENPC (centromere protein C)
- CDC14B (cell division cycle 14B)
- XBP1 (X-box binding protein 1)
- EML3 (EMAP like 3)
- RGS2 (regulator of G protein signaling 2)
- NPRL3 (NPR3 like, GATOR1 complex subunit)
- ADSL (adenylosuccinate lyase)
- BAP1 (BRCA1 associated deubiquitinase 1)
- LINC01565 (long independently transcribed non-coding RNA 1565)
- TMEM230 (transmembrane protein 230)
- CACNG4 (calcium voltage-gated channel auxiliary subunit gamma 4)
- HLF (HLF transcription factor, PAR bZIP family member)
- CLDN7 (claudin 7)
- ETF1 (eukaryotic translation termination factor 1)
- APBB2 (amyloid beta precursor protein binding family B member 2)
- CEP72 (centrosomal protein 72)
- ATP2B1 (ATPase plasma membrane Ca2+ transporting 1)
- ARID5B (AT-rich interaction domain 5B)
- C11orf71 (chromosome 11 open reading frame 71)
- LPGAT1 (lysophosphatidylglycerol acyltransferase 1)
- BCR (BCR activator of RhoGEF and GTPase)
- CCDC59 (coiled-coil domain containing 59)
- INPP5B (inositol polyphosphate-5-phosphatase B)
- TSKU (tsukushi, small leucine rich proteoglycan)
- CARMIL1 (capping protein regulator and myosin 1 linker 1)

Gene set: CPC004 HA1E 6H-triflupromazine hydrochloride-10.0
